GSE151782_6_v_7_aim2_mouse
Mus musculus (genes given as human orthologs), Harmonizome dataset RummaGEO Gene Perturbation Signatures

wt 6h strain background c57bl6 /variation stimulation anti cd3/cd28 spleen cd4+ cells vs aim2 / 3h strain background c57bl6 /variation stimulation anti cd3/cd28 spleen cd4+ cells ko (RummaGEO, )

Study: GSE151782
Link: https://rummageo.com/term-search?q=GSE151782
Set type: gene perturbation
Association: gene-gene perturbation associations by differential expression of genes across RNA-seq samples from NCBI GEO
Measurement: gene expression by RNA-seq

Increased expression (290):
ABCD4, ABTB3, ACAP3, ACP5, ADAM15, AGRN, ALKBH6, ANGEL2, ANKRD54, AP3M2, APLP2, ARHGAP45, ARHGEF10, ARRDC1, ASXL1, ATG16L2, ATG2A, ATG4D, ATP13A2, ATP6V0D1, ATP8A2, BAIAP2, BAZ2B, BCKDHA, BCL6,
BIRC2, BRD8, BRD9, BTBD9, C1orf21, C5orf34, C8orf58, CAMK1, CAMK2N1, CAMK4, CBARP, CCDC157, CCL5, CCR2, CDK5, CENPL, CENPT, CHFR, CHGB, CHPF2, CHRNE, CILP2, CITED2, CLK3, CLMP,
CNST, COMMD4, CORO7, CPM, CREM, CRTC2, CTSF, CUX1, CYB561A3, CYP2U1, DEDD2, DENND4A, DGAT1, DLGAP3, DNAJC12, DNM3, DUSP1, DXO, EDEM1, EML3, EMSY, ENPP1, EPB41L2, EVX1, FAAH,
FAM107B, FANCG, FAT1, FBRS, FBXO33, FCHSD1, FECH, FHIP2B, FHOD1, FLCN, FNDC4, FOSB, FOSL2, FOXJ1, FOXO1, FOXO4, FRAT2, FTH1, FZD1, FZD5, GALT, GATA3, GATD1, GBA1, GCH1,
GDI1, GLMP, GLS2, GNAT1, GNB5, GOLGB1, GPAT3, GPR132, GRAMD1C, GRAMD2B, GRINA, GTPBP2, H1-2, H2AC25, HOXB4, HOXD3, HRH4, HSD11B2, IFFO1, IGSF10, IGSF5, INTS6L, IP6K2, IRF2BP2, ISY1,
ITPKB, ITSN1, JARID2, KANSL3, KCNIP2, KCNMB3, KCNT1, KDSR, KMT5C, LMBR1L, LMBRD1, LMTK3, LY6G5B, MAN1B1, MAN2A2, MAN2B1, MAP1LC3A, MAP4K2, MARCHF3, MAU2, MB21D2, MEST, MFGE8, MINDY1, MKNK2,
MMP10, MPP7, MTMR14, MUC1, MXI1, NADSYN1, NAGA, NDC80, NEIL1, NEMP2, NEURL3, NFKBIE, NLRC4, NLRP12, NMB, NMRK1, NPY, NR1D2, NUDT13, NUDT18, NXF1, ODC1, OGA, OSTF1, OSTM1,
OTUD3, P2RY14, PAK1, PAN2, PAN3, PARP8, PBXIP1, PDE2A, PDE4B, PEX16, PHC1, PHF1, PHKG2, PIM1, PLAGL1, PLCG1, PLCXD2, PLD2, PLEKHG2, PMEL, PNMA1, POLA2, POR, POU6F1, PPFIBP2,
PRKAB2, PRKCA, PRPH, PTGER1, PTTG1, PTTG1IP, RAB19, RAMP3, RANBP10, RBM5, RDH12, RGS2, RHBDL2, RHOT2, RHPN2, RIC8B, RINL, RIPK2, RMC1, RND1, SAAL1, SACK1D, SALL3, SAMD11, SARAF,
SELP, SERPINA12, SERPINB10, SHC2, SIK1, SIPA1L2, SIRT2, SIRT7, SIT1, SKIC2, SLC12A4, SLC2A8, SLC35B3, SLC35E2B, SLC38A3, SLC38A9, SLC44A1, SLK, SMARCA2, SPAG4, SPOCK3, SPON1, SPPL2B, SPSB3, SRPK2,
SS18, STAT3, STK11IP, STK17B, STK32A, STK38, STX5, SVOP, TBC1D10A, TBC1D23, TCIRG1, TEX51, TGFB3, TGIF1, TINF2, TMEM120A, TMPRSS11D, TNFAIP3, TNFRSF25, TPBG, TPCN2, TRAF7, TRIM39, TRIM41, TSPAN13,
TUBB2A, UBN1, UBR2, UCHL1, ULK1, USP48, VWDE, WDR45, WDR62, WDR90, YPEL3, ZDBF2, ZGRF1, ZNF503, ZNF703

Decreased expression (681):
AACS, AARS1, AATF, ABCB7, ABCC4, ABHD14A, ACACA, ACAT1, ACOT7, ACSL5, ACTL6A, ACY1, ADAMTS6, ADARB1, ADCK1, ADI1, ADO, ADSS2, AFG2A, AFP, AHCTF1, AHCYL1, AHSA1, AIFM1, AIMP1,
AIMP2, AK4, AK7, ALDH18A1, ALDOA, ALPL, AMMECR1, ANKRD13B, ANKRD27, ANP32E, APEX1, API5, ARB2A, ARHGAP35, ARHGEF9, ARMC1, ARMC6, ARMC8, ATG2B, ATIC, ATP2A2, ATP5F1A, ATP5F1B, ATP5F1C, ATXN10,
ATXN3, AVEN, AZIN1, B3GALNT2, B4GALT5, BABAM2, BBS12, BRME1, BTBD1, BUB3, C15orf40, C2orf68, C5orf22, C7orf25, C8orf76, C8orf82, CA12, CAB39L, CAD, CALR, CAMKK2, CAND1, CANX, CAPRIN1, CCDC127,
CCDC47, CCDC50, CCDC85C, CCDC90B, CCDC91, CCNC, CCNT1, CCNY, CCR4, CCT2, CCT3, CCT4, CCT5, CCT7, CCT8, CDC37, CDCA4, CDIN1, CDK4, CDKAL1, CDYL, CFDP1, CHCHD3, CHCHD6, CHD1L,
CHID1, CHLSN, CHMP6, CHRDL2, CLNS1A, CLPTM1L, CMTR2, CNDP2, CNKSR3, CNOT11, CNOT9, COA5, COL15A1, COMMD10, COPS2, COPS6, COX10, CPSF3, CPSF6, CRCP, CRTAP, CRYL1, CS, CSDE1, CST6,
CSTF2, CSTF3, CTNNB1, CTPS1, CUL2, CUL5, CWC22, CWC27, CYB5B, CYRIB, DARS1, DBP, DCAF1, DCP2, DCPS, DCTD, DCUN1D1, DCUN1D2, DDN, DDOST, DDT, DDX1, DDX10, DENND1A, DGCR8,
DHCR24, DHX9, DIP2C, DLAT, DLX4, DNAJC21, DNAJC3, DNMT3A, DNMT3B, DPH6, DPP8, DPY19L3, DTD1, E2F6, EAF1, EBNA1BP2, ECD, ECSIT, EEF1AKMT1, EEF1G, EEFSEC, EFHD1, EFL1, EFTUD2, EIF1AX,
EIF2A, EIF2S2, EIF2S3, EIF3A, EIF3L, EIF3M, EIF4B, EIF4E2, EIF4ENIF1, EIF4H, EIF6, ELMO1, ELOVL1, ELP2, ELP3, ELP4, ENOX2, ENSA, ERF, ERI1, ESF1, ETFA, EXOC4, EXOC5, EXTL3,
FADS6, FAF2, FAM162A, FAR1, FARSB, FASTKD1, FASTKD5, FBXL17, FKBP3, FKBP4, FNIP2, FOCAD, FOSL1, FOXJ3, FOXK2, FZD9, GALK1, GAPDH, GARS1, GART, GATB, GCSH, GET3, GFM1, GGA2,
GID4, GLCE, GLO1, GLRX2, GLRX3, GMFB, GMPS, GNE, GNL3L, GOLGA4, GORASP2, GPHN, GPR173, GRSF1, GSS, GSTCD, GTF2E1, GTF2H3, GTF2H4, GTF3A, HARS1, HAT1, HEXD, HIBCH, HIKESHI,
HIRIP3, HIVEP3, HK2, HMOX2, HNRNPA3, HNRNPK, HNRNPM, HNRNPU, HOOK1, HSD17B12, HSP90AA1, HSP90AB1, HSP90B1, HSPA14, HSPA4, HSPA5, HSPA8, HSPD1, HSPH1, HUS1, HYAL2, HYOU1, IARS1, ICAM5, IDH3B,
IFT38, IGSF3, IL2RA, IMMT, IMPDH2, ING5, INTS13, INTS6, IPCEF1, IPO11, IPO5, IPO7, ITIH5, JMJD6, JPT2, KARS1, KAT14, KAT2A, KAT8, KCNH4, KCNH6, KCTD13, KEAP1, KIAA1328, KICS2,
KLHL21, KMT5A, KPNA3, KPNB1, L2HGDH, LACTB2, LAD1, LARP4, LMAN2L, LPP, LRPPRC, LRRC42, LTV1, LUC7L3, LZIC, MAD2L2, MAGT1, MAPDA, MARS1, MBD5, MCUR1, MDH2, MESD, METAP2, METTL16,
MGAT2, MIA, MIEF1, MIX23, MLH1, MMACHC, MPHOSPH10, MRE11, MRPL1, MRPL19, MRPL3, MRPL35, MRPL45, MRPS28, MRRF, MSH6, MTCH2, MTDH, MTG1, MTHFD1, MTHFD1L, MTMR1, MTREX, MTTP, NAA10,
NAA15, NAA30, NAGLU, NANS, NAP1L1, NARS1, NARS2, NCOA4, NCS1, NDUFA9, NDUFS1, NDUFS8, NEFH, NELFA, NEMP1, NET1, NFIX, NIT2, NKAIN1, NMT1, NOL10, NOL11, NONO, NOP58, NPAS2,
NPEPL1, NPM1, NSFL1C, NSMCE2, NSUN2, NUBPL, NUCKS1, NUCLEOLIN, NUDCD3, NUDT15, NUDT2, NUDT5, NUP93, NUS1, NUTF2, NXN, OBI1, OLA1, OPA3, OPRK1, ORC2, ORC3, ORC5, OTUD6B, OXSR1,
P4HB, PA2G4, PABIR2, PABPC1, PABPC4, PACSIN1, PAIP2B, PALS2, PAPOLA, PARD6B, PCCA, PDAP1, PDIA3, PDIA4, PDIA6, PDP2, PDSS2, PDXK, PECR, PEPD, PEX6, PFKL, PGD, PHB1, PHF20,
PHGDH, PIGG, PIGK, PIGU, PKM, PLAA, PLAGL2, PLXNA1, PMS1, PNO1, POFUT1, POGK, POLD2, POLH, POLR2M, POMT1, PPM1G, PPP1R3C, PPP2CA, PPP5C, PRDX3, PREP, PRKCI, PRMT1, PRMT3,
PRPF19, PRPF3, PRPS2, PSMA1, PSMA5, PSMA6, PSMA7, PSMC1, PSMC2, PSMC3, PSMC6, PSMD1, PSMD11, PSMD12, PSMD14, PSMD3, PSMD6, PSMD7, PSMF1, PSMG1, PSPH, PTCH2, PTEN, PTPMT1, PTPN6,
PUM3, PUS3, PYCR3, QDPR, QNG1, RABIF, RAD23A, RAD23B, RAE1, RANGAP1, RANGRF, RARS2, RBM12B, RCOR2, RFTN1, RHBDL1, RHOT1, RIOK2, RIOX2, RNASEH1, RNF227, RNPC3, RPF1, RPL7L1, RPN1,
RPN2, RPS6KC1, RREB1, RRN3, RRP15, RSAD1, RSRC1, RUNX1, RUVBL1, RUVBL2, RWDD2B, SALL2, SAMM50, SARS1, SCAMP4, SCO2, SCRN3, SDF2L1, SEC13, SELENOI, SELENOT, SENP1, SEPHS1, SEPTIN11, SEPTIN2,
SEPTIN7, SERBP1, SHMT2, SKIC3, SKIC8, SLC25A15, SLC25A17, SLC25A32, SLC25A39, SLC25A5, SLC27A3, SLC29A1, SLC2A9, SLC35C1, SLC39A11, SLC39A6, SLC71A1, SMARCA5, SMARCC1, SMU1, SMYD2, SNAP47, SND1, SNN, SNRPA,
SNRPA1, SNX27, SPG21, SPOPL, SPRED1, SPRY1, SQLE, SRARP, SREBF2, SRP68, SRSF1, SSRP1, ST13, STIP1, STOML2, STT3A, SUCLG1, SUCLG2, SUPT3H, SURF4, SYDE2, SYNCRIP, SZRD1, TAB1, TACC2,
TAF7, TANC2, TANGO6, TARBP1, TARDBP, TBC1D5, TCEA1, TCP1, TDP1, TDRD1, TDRD3, TDRKH, TFAP4, TFDP1, TFG, TGS1, THAP2, THAP4, THG1L, THOP1, THSD4, THYN1, TIMCC, TKT, TLE3,
TM4SF5, TMED10, TMEM168, TMEM170B, TMEM209, TMEM217B, TMEM260, TMEM68, TMPRSS7, TNF, TNFRSF10B, TNNI1, TNPO2, TOMM70, TOP1, TRIM28, TRIM32, TRIM37, TRIM44, TRMT10C, TRMT11, TRMT5, TSPAN5, TTC27, TTLL12,
TTPAL, TUBA1B, TUBB4B, TUFM, TUSC3, TXNRD1, TYW3, U2SURP, UBA2, UBA3, UBE2Q2, UBE3A, UBE3C, UBFD1, UBIAD1, UBLCP1, UBQLN1, UBTF, UQCRC2, USP1, USP10, USP5, UTF1, UTP18, UTP20,
VARS1, VAV1, VAV3, VPS36, VPS53, VTI1A, WDR25, WDR3, WDR33, WFIKKN2, XPOT, XRCC4, XRCC5, XRCC6, XXYLT1, YARS1, YARS2, YBX1, YIF1A, YIF1B, YWHAG, ZBED4, ZCCHC9, ZFP36L1, ZFP91,
ZMAT3, ZMPSTE24, ZNF207, ZNF277, ZRANB2, ZSCAN30
